# Dimpylate

Organism: Homo sapiens
Source: Enrichr library LINCS L1000 Chem Pert Consensus Sigs
Set type: genes differentially expressed after treatment with a drug or compound
Resource: https://maayanlab.cloud/sigcom-lincs/#/Download

Up-regulated or higher (249):
TMEM70, PDLIM4, MDFIC, MMP3, ID2, TGIF1, RSL24D1, CCNC, GSTM3, CLEC11A, EXT1, EPS8, SHMT1, FADS1, PLIN2, MT1M, SNCG, TMEM243, MOK, TRAM1, UCHL1, MAMLD1, PDZK1, RPS4Y1, SERPINA5,
NPY, BTBD3, STUB1, PEG3, GATM, EIF3J, HOXB2, CFH, ZNF331, SYNM, PPP1R1A, PLN, ADGRE5, RGS2, ITGAE, AHR, PMM2, WASF1, LHFPL6, CD164, ARHGAP29, PLK2, GABRA2, GAS1, APOLD1,
TGFB1, UQCRFS1, CLINT1, AMD1, EMP1, RALYL, CST3, FXYD2, DUSP2, RBP4, TGFBR3, TXNDC9, TENT5A, RHOD, CRIP2, ADIRF, TST, SNAP25, SLC26A2, RPA3, RAB29, CNPY2, MMP7, P4HTM, CFB,
SERPINA1, CITED2, SLC17A9, PTPRE, REV1, RRAGA, FLRT3, STK32B, UGT2B28, IL6ST, PTS, MICALL2, IL1R1, MGP, IGFBP5, CXCL6, HACD2, CRIP1, PLAAT4, SGCE, CCN3, PRDX2, NR2F1, SELENOT, LYN,
TNC, COL6A2, EHD3, G3BP1, CCL2, PLCB1, POLR2I, GOLT1B, ID1, S100A2, SORBS2, BTG2, CLU, IGFBP2, NRP1, SLC17A7, MET, ZFPM2, MAGEA4, POLR3K, HGF, EVA1B, IGFBP4, GEM, LY6E,
VCAM1, TNFRSF25, BTK, LYPD1, SRM, GSPT2, SPINK1, ESR1, TNFRSF11B, HOXC6, NPTX1, FRZB, BGN, GCHFR, SIRPA, TFEC, DNAJB4, PFKFB3, JMJD6, CDO1, SLC3A1, PIEZO1, TFPI, ICAM2, MYBL1,
PLAAT3, TMT1A, WTAP, PHLDA1, KCNJ16, MGLL, MSRA, KLRB1, IMP3, PTGER3, SCAF11, NPY1R, TFPI2, PRKAR2B, GNAI1, SMAD7, MFGE8, KAZN, RGS1, CD44, PYCARD, COL6A1, FADS3, DHRS2, SLC38A2,
AMOTL2, C2CD2, ID3, CXCL12, IL7R, GNLY, PLK1, DUSP5, AREG, PHACTR2, BEX4, KRT19, TLN1, GULP1, ASPH, CMTM6, SFRP1, BMP2, GOLGA8A, RASGRP1, TCEAL9, CRYBG1, PLEKHM1, APOD, KCNE4,
ERG, THBS1, HAPLN1, HBD, DSE, IFRD2, EEF1A2, FGL2, CA2, SERPINA3, FKBP11, GZMB, APBB2, PLA2G4A, CYTL1, GREM1, COX7A1, HES1, CADPS2, TM4SF1, ISYNA1, STARD13, ADGRG2, ETNK1, DLC1,
AMDHD2, NR2F2, GABRE, LIMCH1, FGF13, SLC38A1, LDOC1, SH3BGRL3, HSPB8, PCLAF, CCL8, RECQL, TBXAS1, SLIT2, SLC20A1, DTYMK, AMIGO2, TSPYL1, TFRC, DNAJA3, SLCO4A1, PPP1R3C, TYMS, ARMCX1

Down-regulated or lower (244):
FZD7, LAP3, PFN2, CSTA, QPRT, HSD17B11, CHL1, LAMP3, USP18, VAT1, RALA, GSTZ1, UBR4, ITGB1BP1, CDH1, BASP1, TPD52, MFAP3L, AKR1B10, PUF60, MKRN1, COPA, CCNB1IP1, TUG1, SAT1,
IFI27, F2RL1, ANOS1, CNPPD1, KLK10, TARBP1, DACH1, ADA, ATP11B, NFATC3, MXI1, COX15, ERAP2, LBH, PSMD10, CUX2, SOD1, AKR7A3, TRAPPC3, EIF2S3, STXBP6, CEMIP, TMPRSS2, CDA, GREB1,
MAP7, DST, S100A14, NAB1, GPX2, CPD, PLCB4, TSPAN8, APLP2, CXCL2, KRT6A, ESRP1, MYCL, ADD3, SPTBN1, DPYSL3, SRD5A1, CD177, ARG1, MED24, CSRP2, CEACAM5, ABCA1, PI3, INSR,
SPARCL1, CAMK2N1, GSDME, HEY1, NPRL2, SMARCD2, CORO2A, NDRG1, GPRC5A, USP9X, COL4A6, AKR7A2, CLCN3, ENO3, SPINK5, DHTKD1, MYBPC1, ALCAM, CHERP, CKAP4, DIPK1A, ARAP2, MLPH, TYRP1, MAP2K6,
CES1, SERPINB5, KRT2, CHRNA3, MSRB2, PAK1, TNFAIP3, SRC, RCN1, HEBP1, PGAP2, PTPRN2, IGF2BP3, TPX2, SLC7A5, PSEN1, TUBB2A, DIO1, FLNB, NBR1, LRRN3, DSP, DIAPH2, CORO1A, SLC67A1,
SCGB1A1, RAMP3, CCNA1, WIPF2, SSR3, ACOT7, GSDMB, NXT2, NEFH, VASH2, CGA, CDKN2A, PTCH1, HOMER2, SNX6, ERBIN, CREG1, CAPN3, DIO2, FAM171A1, CDC16, AP2B1, S100A7, MCUR1, CFDP1,
ATP8A1, PAQR6, EHBP1, ASCL1, SERPINB2, LRIF1, SI, DNAJB6, S100P, KRT1, NDRG3, TRMT2B, RHOC, PLEK2, DDX60, CEACAM6, IFRD1, ABCG1, MARCKSL1, AKR1C3, METRN, DNAJB2, CEP70, SLC25A36, CCNB1,
HOMER1, HLTF, TRIM29, COG7, SMAD2, SPAG16, MYH3, AOC1, BCL11A, ALDH5A1, FNTA, BCL11B, AGR2, TIMM22, SERPINF1, ABCG2, PIGR, PRSS16, PCDH9, TIMM9, HSP90AA1, GPRC5B, TMC5, PADI2, CPS1,
CERS6, TMEM268, GDI2, EPB41L4B, CXCL8, RRP1B, LANCL1, RCAN1, MAN1C1, CNTNAP2, SLC2A5, PACSIN3, RPS5, DMD, CD93, PODXL, ATP6V1D, TRAP1, FCGBP, CHEK1, PSMD3, SELENOP, PTPRZ1, KYNU, CXCL3,
IQGAP1, SIRT3, HERC5, SCYL3, TNFSF10, STAU1, TAOK3, PDLIM1, COCH, RRAS2, IL1RN, GPA33, PGAP3, HAL, AKT3, HSDL2, TRIM36, A2M, NIPSNAP1
